# BRL-52537

Organism: Homo sapiens
Source: Enrichr library LINCS L1000 Chem Pert Consensus Sigs
Set type: genes differentially expressed after treatment with a drug or compound
Resource: https://maayanlab.cloud/sigcom-lincs/#/Download

Up-regulated or higher (245):
ABCC3, ADAM23, ADGRA3, AHNAK2, AK1, AKR1B1, AKT3, ALDH1A3, AMIGO2, ANGPT1, ANOS1, ANXA1, ANXA3, AOC3, AOPEP, AQP4, ARHGEF40, ARSJ, ASPH, ATP1A2, ATP2A2, ATP6V1D, ATP8B1, ATRN, B4GALT5,
BAD, BCL2A1, BCL3, BHLHE41, BTBD3, C1QA, C1QB, C1QBP, C7, CADM1, CAV1, CAV2, CAVIN1, CCT2, CD59, CDC42EP4, CDH2, CHGB, CHL1, CHP1, CLU, CNN3, COL8A1, CSE1L, CXCL1,
CXCL5, CYBB, CYP24A1, CYP4B1, DCAF16, DCBLD2, DDX42, DKK1, DLD, DMD, DOCK4, DPYD, DPYSL3, EFHC1, EGR2, EHD3, EIF5A, ELK3, F3, FASTKD5, FBN2, FBXW12, FHL1, FHOD3, FLRT3,
FN1, FOXO1, FRMD4A, FSD1, FXYD5, G3BP1, GABRE, GAP43, GNAS, GNG11, GPD1L, GRIA1, HAUS2, HEATR1, HIP1, HLTF, HPRT1, HSPA1A, HSPA8, HSPG2, ID1, ID3, ID4, IFRD2, IL13RA2,
IL6ST, ITGA3, JMJD6, KCTD12, KIF18A, KIF23, KRT13, KRT7, L1CAM, LAMB1, LAPTM4B, LGALS3BP, LPL, LTBP3, LXN, LYPD1, MAP9, MATN2, MCAM, MECOM, MGLL, MLLT3, MMP10, MMP7, MN1,
MNS1, MOAP1, MPDZ, MPPED2, MSLN, MSMB, MSN, MTF2, MUC16, MYBPC1, MYH10, NAV2, NCAPG, NDNF, NEFH, NFIB, NLGN4X, NOP56, NPIPB3, NR1D2, NR4A2, NRCAM, NRIP3, OXTR, PAN2,
PCDH9, PCNA, PCP4, PCYOX1, PDE4B, PDLIM5, PDZD2, PELI1, PFAS, PFDN4, PFKFB3, PIK3CD, PITRM1, PKIA, PLP1, PMEPA1, PMP2, PNMA2, POGLUT2, POLR2I, PPFIBP1, PPP1R13B, PPT2, PRKCA, PRR11,
PTBP2, PTH2R, PTHLH, RASSF2, RCN1, RELB, RERE, RGS1, RGS5, RHOBTB1, RIN2, RPS6KA1, RRP8, RTN2, SAMD4A, SCG5, SFTPA2, SFTPB, SFTPD, SH3TC1, SHCBP1, SIK1, SLC34A2, SLC35D1, SLC4A4,
SLITRK5, SLPI, SNRPB2, SNRPD2, SORBS1, SORL1, SOX11, SPARC, SPRY2, SRC, SRI, SRPX, SRPX2, STAB1, SYNC, SYNM, SYNPO, TAF9B, TARBP1, TARDBP, TBCB, TCIM, TFPI2, TGFB2, TGM2,
THBS1, THBS4, THEMIS2, TIGAR, TM4SF1, TNFAIP2, TNS3, TPM2, TRAF3, TSPAN8, UCHL1, VSIG4, WDR19, WWTR1, XPO7, ZBED2, ZNF160, ZNF512B, ZNF586, ZNF721

Down-regulated or lower (246):
STK26, STUB1, RAPGEF5, SCGB1D2, HOXC6, FAM3C, MOCOS, S100A8, RNF128, SASH1, P4HA2, COXFA4L2, HTATIP2, TPSB2, LGALS2, SPRED2, SFRP1, APOA2, P4HA1, COBL, SERPINF1, GAL, AZGP1, PRSS8, CALML5,
EPCAM, HPGD, SEPHS2, CFD, HSPA4L, ECM1, PPP1R3C, PLCB1, NKG7, PKP2, TAX1BP1, CGA, SHTN1, ALDOB, SLC38A2, MINDY1, SYT1, IRF6, HMGN4, HS1BP3, CRIP1, CHI3L1, ISLR, ENPEP, SH3BGRL,
MAP7, NDRG1, KRT10, NUPR1, TPK1, ANKMY2, CLCN3, FADD, AP3S1, HMGB2, SIX2, CPVL, KLK6, EPHX1, QPCT, CTSK, SPINT2, FGFR3, SLC38A1, ECI1, PLIN2, BCL11A, RORA, CHIC2, APOA1,
AQP3, PCK2, P2RY14, TMT1A, LSM5, PDGFRA, DNAJA3, SAV1, ALDH2, NHERF1, RNH1, SERP1, KRT18, ENOPH1, KRT1, F13A1, GDF15, CLCA2, DSP, TESMIN, PAK1, S100A7, SERPINI1, SLC2A1, SERPINB9,
CRABP2, EPHB6, NRGN, PBLD, SIAH2, RCAN1, SERPINA3, QPRT, CAPN2, STC2, RAB25, MAP2K5, ACSL5, TFF3, SCGB2A2, APOB, PERP, FAXDC2, AHNAK, RHOB, NT5E, AVL9, TBX3, CHN2, CALCOCO2,
PGAM1, ST6GALNAC2, JCHAIN, CA12, XBP1, HLA-DOB, SALL1, ATP1B3, EGLN3, ELANE, HMOX1, HOXA11, TMEM45A, FLG, APOD, ALDH1A2, PRKCSH, CPM, SLC25A13, PLPP3, HEPH, LYZ, MMP11, CES3, HEBP2,
SERPINB5, GLO1, AGT, ISG20, DSG1, KRT16, BLNK, SERPINB4, KRT2, CEP57, CALML4, PPFIA1, EIF2AK1, ANKRD46, SLC3A1, OSR2, KLF4, CTSV, TMEM134, TXNIP, TSC22D3, GATA3, MSX1, KLF11, CYCS,
KRT23, RGS2, PDZK1, NDRG2, ADD3, CCR7, TNFAIP8, SLC2A3, NEO1, TCEAL9, CA2, NFATC3, DDIT4, CDC20, HOXC10, HOXB6, CLDN4, AMMECR1, GSTA1, KLK5, SORBS2, NUSAP1, EMP3, CASP10, RAD23B,
AKAP7, INSIG1, BIN2, P2RX4, ENPP4, IMPA2, GCH1, PRF1, CDSN, CCL5, HSPA2, CTSH, CXCL12, LEF1, S100A9, TMEM248, VSNL1, AMDHD2, CD55, GLRX, PPL, LTBP1, IGFBP5, CXCL14, KRT6B,
NFE2L1, FAM117A, TOM1L1, RRAGC, SPRR1A, ELOVL5, STK39, SLCO4A1, HSD11B2, CLEC11A, ADM, IFI30, EFHD1, CD3E, PROM1, IPO13, MYBL1, CST6, SH3YL1, TPSAB1, PRSS12
